Gene list: Crizotinib (hydrochloride)_LS 180
Species: Homo sapiens
Database: Harmonizome dataset Tahoe Therapeutics Tahoe 100M Perturbation Atlas
Description: Crizotinib (hydrochloride) perturbation in LS 180 cell line (Tahoe Therapeutics)
Set type: drug perturbation
Association: gene-drug perturbation associations by differential expression of gene following drug perturbation
Measurement: gene expression by RNA-seq

Increased expression (100):
KRT18, HNRNPA1, PIGR, SPTBN1, PABPC1, FAT1, MYH9, VEGFA, DSPP, PTMA, AREG, CANX, MACF1, MUC17, PGK1, MYO1E, RPL7, SPTAN1, NPM1, APP, GFPT1, HSP90AB1, ITPRID2, PDIA4, CALR,
LMO7, ACTN4, PPP1R15A, EEF2, SLC12A2, SCD, ANXA11, KRT19, EIF4B, DSCAM, MUC6, MLEC, RPL13A, CDPF1, EIF1, CTNND1, NCOR2, RPL11, ATF4, FLNB, NFAT5, CTNNB1, LDHA, RPS4X, TMSB4X,
RPS3, EPCAM, SEPTIN9, SREBF2, NUMA1, MED13, ZC3H11A, RPL4, UBC, GADD45A, LOC102724023, LRRFIP1, PLEC, PTPRF, OS9, FAM13A, KRT8, FDPS, MYH14, EIF4A1, P4HB, RPL19, ABHD2, KDM3A, QSOX1,
RPL3, ACSL5, MYO10, SRRM2, HNRNPH1, ARGLU1, RPLP0, BACE2, HSPA8, TXNIP, RAB6A, YME1L1, EEF1G, RPS23, RPS27A, JARID2, HYOU1, IQGAP1, ARHGAP5, RNF145, THRAP3, P4HA1, HIVEP2, ATP5F1A, ANKRD17

Decreased expression (100):
- HSP90AA1 (heat shock protein 90 alpha family class A member 1)
- HSP90B1 (heat shock protein 90 beta family member 1)
- NPSR1 (neuropeptide S receptor 1)
- NALF1 (NALCN channel auxiliary factor 1)
- MUC5AC (mucin 5AC, oligomeric mucus/gel-forming)
- POTEF (POTE ankyrin domain family member F)
- PDIA3 (protein disulfide isomerase family A member 3)
- GAPDH (glyceraldehyde-3-phosphate dehydrogenase)
- HMGB1 (high mobility group box 1)
- SLC7A11 (solute carrier family 7 member 11)
- GPRC5A (G protein-coupled receptor class C group 5 member A)
- ANXA2 (annexin A2)
- TMSB10 (thymosin beta 10)
- NDRG1 (N-myc downstream regulated 1)
- HMGA1 (high mobility group AT-hook 1)
- ACTG1 (actin gamma 1)
- TNS4 (tensin 4)
- TAS2R14 (taste 2 receptor member 14)
- VTI1A (vesicle transport through interaction with t-SNAREs 1A)
- SLCO1B3 (solute carrier organic anion transporter family member 1B3)
- DLGAP1 (DLG associated protein 1)
- HSPD1 (heat shock protein family D (Hsp60) member 1)
- GMDS (GDP-mannose 4,6-dehydratase)
- ZNF292 (zinc finger protein 292)
- CNOT1 (CCR4-NOT transcription complex subunit 1)
- COG5 (component of oligomeric golgi complex 5)
- AGR2 (anterior gradient 2, protein disulphide isomerase family member)
- PRKDC (protein kinase, DNA-activated, catalytic subunit)
- PHLDA1 (pleckstrin homology like domain family A member 1)
- AP3B1 (adaptor related protein complex 3 subunit beta 1)
- CCND1 (cyclin D1)
- SMYD3 (SET and MYND domain containing 3)
- ATP2A2 (ATPase sarcoplasmic/endoplasmic reticulum Ca2+ transporting 2)
- FHIT (fragile histidine triad diadenosine triphosphatase)
- NRXN3 (neurexin 3)
- H1-0 (H1.0 linker histone)
- RAD51B (RAD51 paralog B)
- BPTF (bromodomain PHD finger transcription factor)
- MDM2 (MDM2 proto-oncogene)
- RPS6 (ribosomal protein S6)
- FOSL1 (FOS like 1, AP-1 transcription factor subunit)
- IARS1 (isoleucyl-tRNA synthetase 1)
- PPDPF (pancreatic progenitor cell differentiation and proliferation factor)
- EIF4G3 (eukaryotic translation initiation factor 4 gamma 3)
- FAF1 (Fas associated factor 1)
- PARD3B (par-3 family cell polarity regulator beta)
- GPHN (gephyrin)
- SMC4 (structural maintenance of chromosomes 4)
- NUFIP2 (nuclear FMR1 interacting protein 2)
- EIF4G2 (eukaryotic translation initiation factor 4 gamma 2)
- SLC35F3 (solute carrier family 35 member F3)
- LUC7L3 (LUC7 like 3 pre-mRNA splicing factor)
- LRBA (LPS responsive beige-like anchor protein)
- ERC2 (ELKS/RAB6-interacting/CAST family member 2)
- SBF2 (SET binding factor 2)
- TFRC (transferrin receptor)
- IFRD1 (interferon related developmental regulator 1)
- MAP4K5 (mitogen-activated protein kinase kinase kinase kinase 5)
- SRPK2 (SRSF protein kinase 2)
- NBAS (NBAS subunit of NRZ tethering complex)
- SPDYA (speedy/RINGO cell cycle regulator family member A)
- DLG1 (discs large MAGUK scaffold protein 1)
- NAMPT (nicotinamide phosphoribosyltransferase)
- EGR1 (early growth response 1)
- DYM (dymeclin)
- MBNL2 (muscleblind like splicing regulator 2)
- RYBP (RING1 and YY1 binding protein)
- CENPE (centromere protein E)
- RPS6KA5 (ribosomal protein S6 kinase A5)
- TXNRD1 (thioredoxin reductase 1)
- PTEN (phosphatase and tensin homolog)
- MBD5 (methyl-CpG binding domain protein 5)
- ONECUT3 (one cut homeobox 3)
- RPL34 (ribosomal protein L34)
- ITPR2 (inositol 1,4,5-trisphosphate receptor type 2)
- MGST1 (microsomal glutathione S-transferase 1)
- ECT2 (epithelial cell transforming 2)
- RTN3 (reticulon 3)
- EVI5 (ecotropic viral integration site 5)
- VDAC1 (voltage dependent anion channel 1)
- CDC50A (cell division cycle 50 P4-ATPase accessory subunit A)
- PDE4D (phosphodiesterase 4D)
- RPS24 (ribosomal protein S24)
- SERBP1 (SERPINE1 mRNA binding protein 1)
- POLR2A (RNA polymerase II subunit A)
- TAX1BP1 (Tax1 binding protein 1)
- SCLT1 (sodium channel and clathrin linker 1)
- SLCO1B3-SLCO1B7 (SLCO1B3-SLCO1B7 readthrough)
- CADPS2 (calcium dependent secretion activator 2)
- LOC112694756 (uncharaterized LOC112694756)
- NFIA (nuclear factor I A)
- CACNB2 (calcium voltage-gated channel auxiliary subunit beta 2)
- RNF13 (ring finger protein 13)
- DHX15 (DEAH-box helicase 15)
- TUBA1B (tubulin alpha 1b)
- SKAP2 (src kinase associated phosphoprotein 2)
- CAMKMT (calmodulin-lysine N-methyltransferase)
- RFX7 (regulatory factor X7)
- CENPF (centromere protein F)
- VWA8 (von Willebrand factor A domain containing 8)
